# AB-30-DA10_10uM

Organism: Homo sapiens
Source: Harmonizome dataset NIBR DRUG-seq U2OS MoA Box Gene Expression Profiles
Set type: drug perturbation
Association: gene-drug perturbation associations by differential expression of gene following drug perturbation
Measurement: gene expression by RNA-seq

Dose=10uM, Diclofenac, Voltage-Gated K(V) 7.2 (KCNQ2) Channel Activators;Non-Steroidal Antiinflammatory Drugs;Cyclooxygenase-1 Inhibitors;Cyclooxygenase-3 Inhibitors;Cyclooxygenase-2 Inhibitors targeting CXCR1, KCNQ2, KCNQ3, PTGS1, PTGS2 (Novartis, 3033)

Increased expression (81):
- KISS1 (KiSS-1 metastasis suppressor)
- ATP6V0B (ATPase H+ transporting V0 subunit b)
- MYL2 (myosin light chain 2)
- FKBP1A (FKBP prolyl isomerase 1A)
- FAU (FAU ubiquitin like and ribosomal protein S30 fusion)
- SSR4 (signal sequence receptor subunit 4)
- TGM2 (transglutaminase 2)
- RPS15 (ribosomal protein S15)
- RPL28 (ribosomal protein L28)
- HMGA1 (high mobility group AT-hook 1)
- TIMP1 (TIMP metallopeptidase inhibitor 1)
- MYL6 (myosin light chain 6)
- RPL18A (ribosomal protein L18a)
- SKP1 (S-phase kinase associated protein 1)
- SAA2 (serum amyloid A2)
- NNMT (nicotinamide N-methyltransferase)
- HDAC5 (histone deacetylase 5)
- RPS5 (ribosomal protein S5)
- CRYAB (crystallin alpha B)
- PSMB3 (proteasome 20S subunit beta 3)
- MFSD2B (MFSD2 lysolipid transporter B, sphingolipid)
- IFITM3 (interferon induced transmembrane protein 3)
- CDC20 (cell division cycle 20)
- PPM1F (protein phosphatase, Mg2+/Mn2+ dependent 1F)
- LSM7 (LSM7 homolog, U6 small nuclear RNA and mRNA degradation associated)
- COX7C (cytochrome c oxidase subunit 7C)
- C12orf57 (chromosome 12 open reading frame 57)
- ALPL (alkaline phosphatase, biomineralization associated)
- ARPC1B (actin related protein 2/3 complex subunit 1B)
- RPS9 (ribosomal protein S9)
- NDUFA11 (NADH:ubiquinone oxidoreductase subunit A11)
- GET3 (guided entry of tail-anchored proteins factor 3, ATPase)
- C19orf33 (chromosome 19 open reading frame 33)
- GMPR (guanosine monophosphate reductase)
- ID3 (inhibitor of DNA binding 3)
- RPS7 (ribosomal protein S7)
- ZMPSTE24 (zinc metallopeptidase STE24)
- MRPL52 (mitochondrial ribosomal protein L52)
- ROMO1 (reactive oxygen species modulator 1)
- RPL15 (ribosomal protein L15)
- THOC6 (THO complex subunit 6)
- APOBEC3B (apolipoprotein B mRNA editing enzyme catalytic subunit 3B)
- MT2A (metallothionein 2A)
- TRAP1 (TNF receptor associated protein 1)
- MVP (major vault protein)
- GUK1 (guanylate kinase 1)
- UBC (ubiquitin C)
- SNRPD2 (small nuclear ribonucleoprotein D2 polypeptide)
- MFAP5 (microfibril associated protein 5)
- RPL37A (ribosomal protein L37a)
- LINC02762 (long independently transcribed non-coding RNA 2762)
- SYTL3 (synaptotagmin like 3)
- RNF145 (ring finger protein 145)
- NDUFB10 (NADH:ubiquinone oxidoreductase subunit B10)
- NME1 (NME/NM23 nucleoside diphosphate kinase 1)
- TSPAN4 (tetraspanin 4)
- MMP9 (matrix metallopeptidase 9)
- RPL35 (ribosomal protein L35)
- TM4SF1 (transmembrane 4 L six family member 1)
- TSSK6 (testis specific serine kinase 6)
- BIN3 (bridging integrator 3)
- POLR2L (RNA polymerase II, I and III subunit L)
- SCARA3 (scavenger receptor class A member 3)
- FSTL3 (follistatin like 3)
- POLR2I (RNA polymerase II subunit I)
- CLEC11A (C-type lectin domain containing 11A)
- AGTRAP (angiotensin II receptor associated protein)
- FBXL15 (F-box and leucine rich repeat protein 15)
- SNRPD3 (small nuclear ribonucleoprotein D3 polypeptide)
- LGALS1 (galectin 1)
- JOSD1 (Josephin domain containing 1)
- PLEC (plectin)
- CTNND2 (catenin delta 2)
- TMEM238 (transmembrane protein 238)
- RPLP2 (ribosomal protein lateral stalk subunit P2)
- ATP5MC1 (ATP synthase membrane subunit c locus 1)
- PTP4A3 (protein tyrosine phosphatase 4A3)
- NDUFB7 (NADH:ubiquinone oxidoreductase subunit B7)
- ITGA3 (integrin subunit alpha 3)
- KDM5B (lysine demethylase 5B)
- HERPUD2 (HERPUD family member 2)

Decreased expression (101):
TMSB4X, DHRS2, POTEF, S100A10, NPIPB5, MTHFD2, SNAPC1, LRRC42, LMTK2, CLU, TLN1, HNRNPM, HNRNPA2B1, HDGFL3, SPARC, RAB4B, ELAVL1, CCNC, TYK2, JRK, SRRM2, MCAM, GSTM4, ZNF268, MIOS,
ITPK1, ZCCHC17, TERF2, SMYD2, TLK2, SF3B3, FTL, MAGED1, VCP, STAT1, EIF2AK1, UBR5, TPM1, PDPR, ELAC2, KAZN, HEBP1, HNRNPAB, GCN1, DNASE1L1, APLP2, KRT75, REV1, ESYT1, YBX3,
STAMBP, FASTKD2, MED24, MTUS1, PIP4K2B, TPI1, ZNF263, PCBP1, REEP4, KDELR2, DPAGT1, MPC2, RTL8C, ERH, IGFBP6, CISD2, YBX2, ELFN2, HR, SMARCD3, RCAN1, AIF1L, CBX8, CRKL, ZNF451,
SNAPC3, RBMX2, PPP6C, TBCCD1, CPA4, HMGCR, FHL2, CCNI, RRP12, DNAJC5, GSN, GOLGA7, CCND2, BICD1, RNF138, ATP6V1E2, TUBB6, USP19, ANKS3, ARF1, EEF2, EXOG, KDM3B, WDR26, CSDE1,
WDR6

Link: https://pubchem.ncbi.nlm.nih.gov/compound/3033
